Organism: Homo sapiens
Source: Enrichr library LINCS L1000 Chem Pert
Set type: genes differentially expressed after treatment with a drug or compound
Resource: https://clue.io/

Up-regulated or higher (51):
LPAR2, ADAMTS8, CRELD2, HMOX1, FRZB, JAG2, ASS1, GOLT1B, CMAS, DPYSL4, GAPDH, TBX10, BRD3OS, PATJ, IPO9, ABCC6, IL15, DVL1, HTR3A, ARHGAP19, PIGH, HTR2C, CYCS, AKT3, ASPN,
PTPRCAP, AKT1, NR3C1, RBKS, CD163, PCBD1, ZRSR2, G3BP1, LAMB4, FGFR3, DNAH9, MLNR, QTRT2, POLR2K, AHCYL2, ICOS, FERMT2, MRFAP1L1, LOX, HIC2, ABCC8, MVB12B, IL16, ABI2, ITGB4,
CAT

Down-regulated or lower (40):
ABCG1 ADCY2 AKR1C1 APRT ARHGAP25 ART3 ASPH BAIAP2 BAZ1B BCAT1 BCL7A BTBD7 CAPRIN2 CASP1 CCL5 CER1 CLN3 COL5A3 CXCR4 CYP4B1 DEPDC5 DHRS2 ERG FAM163A FAS
FASTKD1 FBN1 G6PC2 GABRR2 H4C4 HNRNPA3 ILK MAPK13 NRIP1 ODR4 P4HA2 PDLIM1 PPP1R17 QTMAN RAB11B

Gene list: CPC014 NPC 24H-BRD-K19540840-10.0
